SCN9A knockdown 96h A549
Homo sapiens, Enrichr library L1000 Kinase and GPCR Perturbations

Set type: genes differentially expressed after knockdown, knockout, mutation or overexpression of the named gene
Resource: https://clue.io/

Up-regulated or higher (300):
ABCC10, ABCC8, ADAMTS8, AFF4, AHDC1, ALPK1, AMELX, AP1G1, ARHGAP32, ASMTL-AS1, ATP8B3, ATRX, B3GNT2, BAIAP2L2, BMAL1, BMP8B, BTBD7, BTK, BTRC, CACNB2, CALCOCO1, CATSPERB, CCDC33, CCDC81, CCR2,
CD22, CDC14A, CDHR5, CDK5R1, CDX4, CEP290, CHRND, CHST4, CNR1, CNTN2, COXFA4, CPLX2, CRISP2, CRP, CRYBA2, CSF3, CTNNB1, CUL9, CYLD, CYP2A7P1, CYP4F2, DEDD, DENND6B, DGCR6L, DHDDS,
DHODH, DIPK1A, DLX4, DNAH17, DNAH3, DOP1A, DUOX2, DYNC2LI1, ECI1, EDA, EFNA1, EGR4, EIPR1, EPB41L4A, EPS15L1, ERBB3, ERVMER34-1, ETV1, EYA3, FAABTP, FAM174B, FAM215A, FAM30A, FBXW4P1, FCGR2B,
FHOD3, FNDC8, FRMPD1, FSHB, GABRA5, GARNL3, GLE1, GNAT2, GOLGA6A, GPATCH4, GPR68, GPX5, GRIK1, GRK4, GRM8, HLX, HPS4, HTR6, ICAM3, IGF2R, IL9R, INTS8, ITGB1BP2, JAK2, JMJD6,
KANSL1L, KAZN, KCNB2, KCNIP2, KIAA1661, KIR3DS1, KIZ, KLHL4, L3MBTL1, LAMA2, LAMB4, LBP, LDAH, LIAS, LINC00474, LOC100127886, LOC100134713, LOC100170939, LOC100287590, LOC400084, LRRC19, LTC4S, LTF, MAPK4, MAPK8,
MAST2, MBD3, MBTPS1, MED14, MEIS3P1, MGC2889, MIR622, MLLT1, MORC2, MROH9, MRPL34, MRPL41, MSH4, MST1L, MTARC2, MTRF1L, MTTP, MUSK, MVK, MYB, MYOM1, NABP1, NAT8, NDUFA10, NDUFAF5,
NENF, NF2, NLGN4Y, NOL3, NOP14-AS1, NPRL3, NR1H4, NR6A1, NRDE2, NSD3, NUDT7, ODAD2, OGA, OLAH, ONECUT1, OPRM1, OTULINL, PACC1, PAOX, PART1, PCBP2, PCSK1N, PCSK6, PDLIM3, PDPK1,
PGRMC2, PHOX2B, PIEZO1, PIK3CB, PKD2L2, PLA2G2E, PLA2G2F, PLPPR4, PLSCR2, PLXNB1, PMS2P4, POU4F3, PPARGC1A, PPIP5K1, PPY2P, PRDM10, PRKAG2, PRR14L, PSG1, PTGIS, PTTG2, RAD51D, RAP1GAP, RARB, RBFA,
RECK, RER1, RGS19, RHOV, RNF208, RNF32, ROPN1B, RPL21, RPL5, RPS10, RPS15, RPS20, RPS29, RPS2P45, RPS6KB1, RREB1, RSPH14, RTN2, RXFP3, SCARB1, SDHD, SEMA6A, SERPINA10, SEZ6L, SIKE1,
SLA, SLC12A4, SLC22A2, SLC22A7, SLC23A2, SLC25A28, SLC52A1, SLC5A5, SLC6A2, SMG1, SOS2, SPAG11A, SPATA1, SPINT1, SRP9, STK38, STRN, STYXL1, SYT12, TAAR5, TAS2R13, TAS2R14, TGFB2, TMEM144, TMEM238L,
TMEM53, TMEM94, TNFSF15, TNP2, TNRC6B, TPT1, TREM1, TSC1, TSC22D3, TTBK2, TTC22, TTLL5, TTTY2, TUBGCP5, TXNIP, UBE2O, UBFD1, UBR5, ULK2, UQCRB, USP34, UTY, VENTXP1, VN1R1, VSIG4,
WNT1, WNT3, WRNIP1, XRCC4, ZBED1, ZC3H7B, ZFC3H1, ZFR2, ZMAT5, ZNF132, ZNF137P, ZNF140, ZNF221, ZNF277, ZNF287, ZNF35, ZNF471, ZNF551, ZNF586, ZNF688, ZNF696, ZNF74, ZNF81, ZNF816, ZNF839

Down-regulated or lower (300):
WDR25, CPAP, NIPBL, GZMK, CYLC1, RFX2, SOCS3, PLPPR2, DCAF15, EHMT2, SLC66A3, TBK1, C11orf16, TPSAB1, FOXM1, HTR5A, RAD51AP1, DPF3, MBD1, MELTF, NUP107, FBRS, MPL, PDLIM7, RASSF9,
CD44, ARL8B, WDR12, ARFRP1, PIGQ, PPEF1, SULT4A1, OBSCN, GCA, PTGER3, PML, BAP1, EEF1G, KLK12, TROAP, SLC7A8, MAP4K2, WDR59, THEMIS2, BRF1, LOC80054, ESYT1, TONSL, NDEL1, RABGGTA,
H2AP, VPS8, PLK4, NRIP3, CCDC28B, PNMA2, DYRK1B, CALM2, TRIM3, NCLN, CACNB3, MCUR1, RAPGEFL1, ANK1, CD70, QSER1, ZNF764, SMG5, FUZ, CLP1, KAT8, PRSS23, TUBG2, PPRC1, MED27,
CFL1, UNC5C, UCP3, NEUROD4, MIS18A, GORASP1, IL24, IL17RC, PSMD1, KCNC2, SMC3, ITGAL, PRORP, LZTS1, TREX1, SEPTIN8, GDF15, UFM1, ADAM10, VAMP4, CRYGC, PRKAA2, ATP1B1, SEMA4F, GZMM,
DRC4, PACRG, CAD, SYDE1, POU6F1, PHB2, CYP4A22, ASF1B, EDN2, PNLIP, DIO2, H2BC6, ULBP2, PADI3, TPGS2, CD8B, OSGEPL1, PEX16, ACAT1, GCDH, CEP97, GSTT4, UMOD, NLE1, POLR3C,
HNRNPUL2, NAA80, OR12D2, GRB7, CA3, ASTE1, TBX4, ARNT, ME3, NPAS1, NCAPD3, SLC4A5, UTP20, PPP1R17, MTIF2, POLD2, TMEM151B, KLK10, RPAP1, CACNG1, CRYBB2, RAI14, FGF23, SLC25A10, MYO19,
ENOPH1, ABCB8, KPNA3, CABP2, DTYMK, SPHK2, ELAVL1, GATA2, RAB27A, CRYBB2P1, SIRT3, PHF7, MYL12A, DMWD, PSMB6, ZBTB32, OPA1, NIF3L1, NUCLEOLIN, RNF2, LOC100507630, TARBP2, IMPG2, SPIB, TEDC2,
ATRNL1, CCNB1, PDCD1LG2, MMP14, ZDHHC18, STOML2, LIMK1, RANBP2, PSMC3, LOC100129648, SPTLC1, ACP6, HMGB1, AOC4P, ACTN4, TBC1D29P, CH25H, NKX2-8, FAAP100, PRSS3, COL7A1, ZWINT, OGFR, STAG2, ZSWIM8,
NR2C1, RBMY2FP, CEP76, LOC145678, CLN6, SLC2A4RG, LDHB, HDAC7, HAP1, COL13A1, TTF2, PLEKHM1, FAM110D, PRKN, RTL8A, MMP11, TKT, MAP3K10, CMPK1, ITFG1, RIPK2, DNAH2, PROCR, PLEKHA5, TRAF2,
MADCAM1, EMP1, PCLAF, PRSS1, HGC6.3, POU3F1, DOCK10, TYMS, SMAD6, PIK3R4, NUSAP1, SEMA6B, GPR19, HUNK, MTHFR, EHBP1L1, SPEF1, APOBEC1, MAGEC2, LFNG, CEP131, KCNAB3, SSRP1, GJC1, DSCC1,
PLCB2, ZNF787, TOMM40, RAB1B, GEMIN2, PFN1, PSMB5, OR12D3, SSTR1, KCNC3, HSD17B8, AVP, NUBPL, BABAM1, THOP1, PDE6G, HNRNPR, PSPC1, ST3GAL2, AMMECR1, UGT8, ZFP37, DCLRE1B, ACTR5, KLK6,
FARS2, SNAPC2, MXD3, IKZF4, NDUFA9, SPCS1, FGF16, TRPM8, RFC4, H2BC14, PEX10, TUBA4A, POU5F1B, NSL1, CROT, LHX5, GMEB2, DR1, VDAC1, TRMO, AMBRA1, PSMD13, NEURL1, ACAA1, SUPT20H
